Gene set: MBLAC2
Species: Homo sapiens
Database: Harmonizome dataset CM4AI KOLF21J CRISPRi Gene Perturbation Atlas
Description: metallo-beta-lactamase domain containing 2.  (NCBI Entrez Gene Database, 153364)
Set type: gene perturbation
Association: gene-gene perturbation associations by differential expression of gene A following perturbation of gene B
Measurement: gene expression by RNA-seq

Increased expression (234):
GCSAML, DUSP9, HKDC1, TAS2R19, PAPOLB, NXPE1, FBXO39, GP1BA, FNDC7, S100B, P2RX2, P2RX1, SH3TC2, ATP13A4, KCNK15, CBY3, DRD2, GNGT2, MB, ELFN2, FAIM2, H4C14, PRELP, KLRK1, SSTR3,
UPB1, OLIG2, TMEM176B, OLIG1, CASP5, TSGA13, DEGS2, TAS2R1, GYPB, TNIP3, TAS2R46, AOC1, LPO, NLRP3, C5orf46, ZC3H11B, FMOD, ETV2, HMX3, ATOH1, DPPA3, PHYHIPL, TGM5, TDRD9, ABCG5,
HAS1, AMDHD1, GPR55, PARP3, PTH, GDF9, HNF1B, ASB5, APOBEC3A, PLCZ1, ELOVL3, AVPR1B, ZNF726, PTH1R, DDC, HAO2, SEPTIN14, SMIM40, GASK1B, DUSP29, TEX53, VCX3A, C7orf57, ARID3C, SLC6A19,
HRH1, SRPX2, TBX20, TMEM229A, VIT, CLDN5, SCN10A, FCER2, CATSPERD, PTP4A1, SCRT2, NHLRC1, GDF10, SLC9A2, ZNF257, CIMIP2C, FRMPD1, TREH, SUPT20HL2, EDN3, OXGR1, CHI3L2, ZSCAN4, CER1, PCDHA11,
FOXP2, CWH43, MESP1, TOPAZ1, SLFN12L, GPR12, SYNE3, AQP7, TAF7L, TRIM50, CGB2, IFNL4, CD5L, SPATA4, KLF1, HCK, MUC13, CNKSR3, CXCR6, HHATL, EXT1, DMRT1, GH2, PCDHAC2, MGP,
LAMP3, DKK1, GALNT15, PTCRA, GSDMC, UMOD, ART4, IFNE, ACKR1, PRSS54, GABRG1, ACSM1, KMO, IL1B, ALDH3A1, HIGD2B, LHX2, LRRC25, CLEC1A, WBP11, CPHXL2, PKD1L1, CXCL13, ZNF816, KLHL13,
SLC16A1, DLGAP2, LONRF1, GTF2E2, ADGRL1, DSC2, RPN1, CLEC2D, BTN3A1, KDSR, PRPS1, TUBGCP2, MAP6, MTFR1L, BTD, ZNF397, MAP2K5, DARS1, RIOK2, SYNRG, PTCHD4, SLC60A2, RBMS3, RPH3AL, MSI2,
UBA5, HEBP1, ENY2, SH3GLB1, TGFBRAP1, PEX5, PIP4K2A, CFAP91, C1orf35, TOM1L2, SLA, CNR1, PDS5B, RPRML, TP63, MYH7B, BTK, PPP6C, ABCF1, RGCC, ZFP3, CFAP61, DENND1B, TP53I11, NKAIN2,
NTNG2, MUC3A, MTAP, GMPPA, UBXN2B, FHIP2A, GON4L, KIF17, LIN52, MAPK3, NUDT6, FAM194C, MTF2, FLCN, FGF11, FXYD5, CTDSP2, RPL37A, SUDS3, NELFE, DNAAF9, TSPYL2, C1GALT1, DPCD, RHOV,
CYTH3, RUMY2, GALNT3, CCDC146, MAFG, ATP6V1E1, ABCG2, OSGEPL1, MZT1

Decreased expression (117):
- BTNL8 (butyrophilin like 8)
- STMND1 (stathmin domain containing 1)
- GBA1 (glucosylceramidase beta 1)
- SLC25A20 (solute carrier family 25 member 20)
- SLA2 (Src like adaptor 2)
- MDGA1 (MAM domain containing glycosylphosphatidylinositol anchor 1)
- SLC4A9 (solute carrier family 4 member 9)
- SERPINE1 (serpin family E member 1)
- TMEM31 (transmembrane protein 31)
- ANKRD42-DT (ANKRD42 divergent transcript)
- MROH8 (maestro heat like repeat family member 8)
- POLR3G (RNA polymerase III subunit G)
- PLEKHG6 (pleckstrin homology and RhoGEF domain containing G6)
- INCENP (inner centromere protein)
- SPINT4 (serine peptidase inhibitor, Kunitz type 4)
- ABCC11 (ATP binding cassette subfamily C member 11)
- PCDHB10 (protocadherin beta 10)
- VTCN1 (V-set domain containing T cell activation inhibitor 1)
- REC114 (REC114 meiotic recombination protein)
- KRT17 (keratin 17)
- YIPF7 (Yip1 domain family member 7)
- VCX (variable charge X-linked)
- SPINK1 (serine peptidase inhibitor Kazal type 1)
- PDE1B (phosphodiesterase 1B)
- SLC23A3 (solute carrier family 23 member 3)
- MYL10 (myosin light chain 10)
- GJA9 (gap junction protein alpha 9)
- PTGFR (prostaglandin F receptor)
- ZNF324B (zinc finger protein 324B)
- RHCE (Rh blood group CcEe antigens)
- ZNF467 (zinc finger protein 467)
- TMED6 (transmembrane p24 trafficking protein 6)
- SNX31 (sorting nexin 31)
- MSMP (microseminoprotein, prostate associated)
- EMP1 (epithelial membrane protein 1)
- CCNI2 (cyclin I family member 2)
- FAM163A (family with sequence similarity 163 member A)
- RUMY3 (RUMY family member 3)
- TMEM225B (transmembrane protein 225B)
- OR52P1 (olfactory receptor family 52 subfamily P member 1 (gene/pseudogene))
- GPRASP3 (G protein-coupled receptor associated sorting protein family member 3)
- LRRC26 (leucine rich repeat containing 26)
- TEX19 (testis expressed 19)
- ALDH3B1 (aldehyde dehydrogenase 3 family member B1)
- HMOX2 (heme oxygenase 2)
- UQCRQ (ubiquinol-cytochrome c reductase complex III subunit VII)
- STAMBP (STAM binding protein)
- ZNF792 (zinc finger protein 792)
- FAM178B (family with sequence similarity 178 member B)
- PPEF1 (protein phosphatase with EF-hand domain 1)
- NUP133 (nucleoporin 133)
- PCID2 (PCI domain containing 2)
- FAM13B (family with sequence similarity 13 member B)
- PPP1R3E (protein phosphatase 1 regulatory subunit 3E)
- MREG (melanoregulin)
- LIN7B (lin-7 cell polarity scaffold B)
- RTCB (RNA 2',3'-cyclic phosphate and 5'-OH ligase)
- SDHAF1 (succinate dehydrogenase complex assembly factor 1)
- DACT3 (dishevelled binding antagonist of beta catenin 3)
- PRDM6 (PR/SET domain 6)
- ASPHD2 (aspartate beta-hydroxylase domain containing 2)
- RBM45 (RNA binding motif protein 45)
- CCDC74B (coiled-coil domain containing 74B)
- ERF (ETS2 repressor factor)
- C1orf174 (chromosome 1 open reading frame 174)
- PPP1R1C (protein phosphatase 1 regulatory inhibitor subunit 1C)
- UPP1 (uridine phosphorylase 1)
- CALHM2 (calcium homeostasis modulator family member 2)
- SACK1G (scaffolding CK1 anchoring protein G)
- COL8A2 (collagen type VIII alpha 2 chain)
- PCDH17 (protocadherin 17)
- SERF1B (small EDRK-rich factor 1B)
- EHD4 (EH domain containing 4)
- SUPT7L (SPT7 like, STAGA complex subunit gamma)
- SCO2 (synthesis of cytochrome C oxidase 2)
- ITGB5 (integrin subunit beta 5)
- TXK (TXK tyrosine kinase)
- CASP9 (caspase 9)
- POFUT1 (protein O-fucosyltransferase 1)
- TUBG2 (tubulin gamma 2)
- SPSB3 (splA/ryanodine receptor domain and SOCS box containing 3)
- CD200R1L (CD200 receptor 1 like)
- ARFIP1 (ARF interacting protein 1)
- CLDN18 (claudin 18)
- ERGIC1 (endoplasmic reticulum-golgi intermediate compartment 1)
- NUCB2 (nucleobindin 2)
- ASPM (assembly factor for spindle microtubules)
- ABHD18 (abhydrolase domain containing 18)
- MYL6 (myosin light chain 6)
- CPN1 (carboxypeptidase N subunit 1)
- BBOF1 (basal body orientation factor 1)
- TFCP2 (transcription factor CP2)
- BRINP3 (BMP/retinoic acid inducible neural specific 3)
- PLCD4 (phospholipase C delta 4)
- ITM2B (integral membrane protein 2B)
- FTH1 (ferritin heavy chain 1)
- NDUFB11 (NADH:ubiquinone oxidoreductase subunit B11)
- RWDD1 (RWD domain containing 1)
- CMAS (cytidine monophosphate N-acetylneuraminic acid synthetase)
- PSAP (prosaposin)
- C17orf75 (chromosome 17 open reading frame 75)
- DUSP23 (dual specificity phosphatase 23)
- TXNDC17 (thioredoxin domain containing 17)
- MAP3K8 (mitogen-activated protein kinase kinase kinase 8)
- CAPN13 (calpain 13)
- PLEKHJ1 (pleckstrin homology domain containing J1)
- ZNF625 (zinc finger protein 625)
- EPM2AIP1 (EPM2A interacting protein 1)
- H3-3B (H3.3 histone B)
- CEP44 (centrosomal protein 44)
- GDPD4 (glycerophosphodiester phosphodiesterase domain containing 4)
- KLHL24 (kelch like family member 24)
- NICOL1 (NELL2 interacting cell ontogeny regulator 1)
- DNAL4 (dynein axonemal light chain 4)
- SEMA5A (semaphorin 5A)
- ZNF224 (zinc finger protein 224)
- YIF1B (Yip1 interacting factor homolog B, membrane trafficking protein)
